SLC22A1
Homo sapiens, CM4AI KOLF21J CRISPRi Gene Perturbation Atlas, Harmonizome

Up-regulated genes (217):
A1CF, AAR2, ACCS, ACKR1, ADCY4, ADTRP, AGXT2, AJM1, AMDHD1, ANGPTL8, ANXA4, APOL1, ARL13A, ARMC2, ASB10, ASB15, ASCL1, ATN1, ATP8A2, B3GALNT2, BHLHA9, BLNK, BLOC1S3, BOLA2, BRICD5,
BSND, C10orf105, C11orf97, C19orf25, C1orf115, C1orf141, C1orf162, C1orf185, C4orf46, C9, CATSPERZ, CCDC121, CCDC166, CENPA, CEP350, CGB7, CHRD, CHRNA2, CILK1, CIMIP6, CLEC12A, CLPSL1, CMPK2, CNTNAP1, COX4I2,
CSF2RB, CSNK2A3, CST1, DBH, DEFB108B, DIPK1C, DIRAS2, DUOX2, EBF3, EOLA1, EPHB3, EPHX3, EPHX4, EPO, ERVV-1, FAM187B, FCER1A, FCER2, FFAR1, FGFBP1, FMO1, FMO3, FNBP1L, FNDC8, FOXD4L5,
FOXN4, FOXS1, FPR3, FSCN1, GAD2, GALNT5, GBP6, GCSAM, GFAP, GOT1L1, GPR12, GPR35, GUCY2F, HARS2, HS6ST2, HTRA4, IGSF21, INCENP, KCNA2, KCNG4, KHDC3L, KLF2, LENEP, LGI1, LILRB5,
LMX1B, LRCH1, LRCOL1, LRRC24, LRRC46, MAB21L1, MAGEA9B, MAGED4, MAOB, MAPK11, MAPKAP1, MARVELD3, MATCAP2, MDGA2, MFAP5, MFNG, MGAM2, MMEL1, MPZ, MTMR12, MUC17, MVB12B, MYOCOS, MYOG, MYOZ2,
NAPSA, NAXD, NECTIN4, NFAM1, NGDN, NLRP14, NME2, NRG4, OIP5, OOSP4A, OR10A3, OR1L6, OR52N2, OXGR1, P4HTM, PASD1, PCDHGB3, PCDHGC4, PCDHGC5, PLA2G1B, PLB1, PLPP4, PPP1R27, PTGER2, PTK6,
PYROXD2, RAB40C, RANBP3L, RBP2, RFX6, RNASE6, RNASEK, RPAP2, RSPH10B, S100A2, SAMD10, SAP25, SAPCD1, SCIN, SCN2B, SCNN1G, SELL, SHCBP1L, SIGLECL1, SLC23A3, SLC36A3, SLC39A4, SLC39A5, SLC51B, SLC6A15,
SMAD2, SMIM35, SMLR1, SPATA33, SPDYE9, SPINK9, SPINT1, SPMIP10, SRPX2, STK31, SYCP2, SYP, TBC1D3B, TEX19, TLR4, TLR7, TMEM40, TNFRSF9, TOMM20L, TRIM67, TRMT1L, TRPC7, TRPM8, TSGA13, TSHZ1,
TSSK1B, TTC24, TTLL10, TTR, UBA7, UGT2B17, UNC5CL, VCX, WDR37, WDR97, WFDC8, WNT9B, XAB2, XKRX, ZNF646, ZNF648, ZNF703
